Gene set: fluspirilene-6662
Species: Homo sapiens
Database: Harmonizome dataset CMAP Signatures of Differentially Expressed Genes for Small Molecules
Set type: small molecule perturbation
Association: gene-small molecule associations by differential expression of gene following small molecule perturbation
Measurement: gene expression by microarray

Increased expression (99):
SWAP70, CYBRD1, HECW1, CASP1, AURKC, ACTN2, MAP3K13, MMP14, TSBP1, DLGAP2, ICAM1, IFNA16, CFLAR, GPX3, GIPR, ARPIN, PLEKHO1, ERG, PTAFR, INSIG1, RRAGD, OAS1, SARM1, MAPK11, NPR2,
HEMK1, TLE1, GPR85, NTM, KCNQ3, KRTAP9-9, SLC16A7, GJB5, XPNPEP3, TCP11L1, RNF126P1, NNMT, TACC1, KCNJ5, CRTC1, SLCO2A1, ITGB6, DBF4B, JAK3, AK2, CASP2, RUNX1, LINC00260, OGA, PDE8B,
SLC12A4, TNFAIP3, RUFY3, ZNF778, ZNF334, IKZF2, OR10J1, VAC14, RALGAPA1, GPATCH4, CNR2, SCARB1, CAMK4, ETV1, MCF2L, GLB1L2, NEO1, DUSP2, PHF7, BORCS6, RMND5A, SLC9A7, NTRK2, COMT, SEMA3G,
ICAM5, SCAND2P, HSD17B8, NUPR1, PDCD6, MYO9B, GDPD3, ARVCF, BLK, SUZ12P1, AGFG2, IL2RG, TNFSF15, NCAM1, BUD31, BMP1, IL16, GJA8, ICOSLG, CDK13, TGFA, ADAM22, FLOT1, ANGPTL2

Decreased expression (96):
- ADGRG2 (adhesion G protein-coupled receptor G2)
- ALDH2 (aldehyde dehydrogenase 2 family member)
- ANXA2P1 (annexin A2 pseudogene 1)
- APBB3 (amyloid beta precursor protein binding family B member 3)
- ASAP3 (ArfGAP with SH3 domain, ankyrin repeat and PH domain 3)
- ATF7IP2 (activating transcription factor 7 interacting protein 2)
- B4GALNT1 (beta-1,4-N-acetyl-galactosaminyltransferase 1)
- BOLA1 (bolA family member 1)
- C14orf93 (chromosome 14 open reading frame 93)
- C1orf105 (chromosome 1 open reading frame 105)
- CD82 (CD82 molecule)
- CDK5RAP2 (CDK5 regulatory subunit associated protein 2)
- CNGB3 (cyclic nucleotide gated channel subunit beta 3)
- CREB5 (cAMP responsive element binding protein 5)
- DDX54 (DEAD-box helicase 54)
- DNAJA3 (DnaJ heat shock protein family (Hsp40) member A3)
- DOCK1 (dedicator of cytokinesis 1)
- DSPP (dentin sialophosphoprotein)
- EDAR (ectodysplasin A receptor)
- EHD3 (EH domain containing 3)
- FAAP100 (FA core complex associated protein 100)
- FAM86C1P (family with sequence similarity 86 member C1, pseudogene)
- FGF23 (fibroblast growth factor 23)
- FMO4 (flavin containing dimethylaniline monoxygenase 4)
- GALNT14 (polypeptide N-acetylgalactosaminyltransferase 14)
- GEMIN8 (gem nuclear organelle associated protein 8)
- GLS2 (glutaminase 2)
- H2BC10 (H2B clustered histone 10)
- HAMP (hepcidin antimicrobial peptide)
- HDAC11 (histone deacetylase 11)
- HDAC7 (histone deacetylase 7)
- HOMER2 (homer scaffold protein 2)
- HOXA1 (homeobox A1)
- ITGB7 (integrin subunit beta 7)
- KRT4 (keratin 4)
- LOC257152
- LRP5L (LDL receptor related protein 5 like (pseudogene))
- LY6G6C (lymphocyte antigen 6 family member G6C)
- MAGEF1 (MAGE family member F1)
- MAGEH1 (MAGE family member H1)
- MGAT4A (alpha-1,3-mannosyl-glycoprotein 4-beta-N-acetylglucosaminyltransferase A)
- MGP (matrix Gla protein)
- MPP3 (MAGUK p55 scaffold protein 3)
- MRPL44 (mitochondrial ribosomal protein L44)
- MTMR6 (myotubularin related protein 6)
- NAA16 (N-alpha-acetyltransferase 16, NatA auxiliary subunit)
- NID2 (nidogen 2)
- NKX3-2 (NK3 homeobox 2)
- NLGN1 (neuroligin 1)
- NPFFR1 (neuropeptide FF receptor 1)
- NPIPB15 (nuclear pore complex interacting protein family member B15)
- NUDT11 (nudix hydrolase 11)
- NYNRIN (NYN domain and retroviral integrase containing)
- P2RY6 (pyrimidinergic receptor P2Y6)
- PICK1 (protein interacting with PRKCA 1)
- PIP (prolactin induced protein)
- PLCXD1 (phosphatidylinositol specific phospholipase C X domain containing 1)
- PLD2 (phospholipase D2)
- PRSS53 (serine protease 53)
- PTK6 (protein tyrosine kinase 6)
- RASSF8 (Ras association domain family member 8)
- SAYSD1 (SAYSVFN motif domain containing 1)
- SCEL (sciellin)
- SEMA4D (semaphorin 4D)
- SIRT6 (sirtuin 6)
- SIX3 (SIX homeobox 3)
- SKI (SKI proto-oncogene)
- SLC20A2 (solute carrier family 20 member 2)
- SLC35F6 (solute carrier family 35 member F6)
- SLC39A7 (solute carrier family 39 member 7)
- SLC68A1 (solute carrier family 68 member 1)
- SPTBN2 (spectrin beta, non-erythrocytic 2)
- STARD5 (StAR related lipid transfer domain containing 5)
- SULT1B1 (sulfotransferase family 1B member 1)
- TAB1 (TGF-beta activated kinase 1 (MAP3K7) binding protein 1)
- TADA2A (transcriptional adaptor 2A)
- TAGLN (transgelin)
- TENM1 (teneurin transmembrane protein 1)
- TIAM2 (TIAM Rac1 associated GEF 2)
- TRAF2 (TNF receptor associated factor 2)
- TRANK1 (tetratricopeptide repeat and ankyrin repeat containing 1)
- TTLL1 (TTL family tubulin polyglutamylase complex subunit L1)
- TUBA3C (tubulin alpha 3c)
- TUBA3D (tubulin alpha 3d)
- TUBA4B (tubulin alpha 4b)
- VPS50 (VPS50 subunit of EARP/GARPII complex)
- VWA1 (von Willebrand factor A domain containing 1)
- XRCC3 (X-ray repair cross complementing 3)
- ZBTB6 (zinc finger and BTB domain containing 6)
- ZC4H2 (zinc finger C4H2-type containing)
- ZNF141 (zinc finger protein 141)
- ZNF623 (zinc finger protein 623)
- ZNF675 (zinc finger protein 675)
- ZNF76 (zinc finger protein 76)
- ZNF816 (zinc finger protein 816)
- ZW10 (zw10 kinetochore protein)
